# A549 ABEXINOSTAT 10NM 24H

Organism: Homo sapiens
Source: Enrichr library Sciplex Drug Perturbation Signatures 2025
Set type: genes differentially expressed after treatment with a drug or compound
Resource: https://jaspar.elixir.no/

Up-regulated or higher (500):
SLC2A13, THSD4, PIAS1, RPL32, PCNX2, PPM1H, ITGA3, RPL28, VCAN, TPM4, MRC2, NCOA3, MARK3, SBF2, DPYSL5, TMEM245, RUSC2, RPL10A, DST, DCBLD2, PDIA3, HSPB1, SKIL, GAPVD1, CHRM3,
FRAS1, KRT19, SLC38A1, EFCAB14, ABTB3, TAX1BP1, APLP2, SERPINE1, RPS21, NBAS, EGFL7, DOCK9, ZFP36L1, ANO6, LRPAP1, CD63, ZC4H2, RPL3, LAPTM4A, PDK4, RPLP2, PRAG1, CENATAC, SDK1, PGM2L1,
SPTBN1, MAP7, FADS2, HM13, MAP4K3, EGR1, ACTN4, TNIK, FOCAD, CYP24A1, RPL8, MAGED1, NCOA7, PRRC2C, DIAPH2, SORT1, CSTPP1, PEG10, TJP1, KIAA1217, MAVS, TGM2, SLC38A10, RETREG1, NEBL,
CPM, FAT1, MELTF, KLHL29, TMSB10, TMEM135, FGD4, ERO1B, NBEA, UBE2K, AUTS2, ST6GALNAC3, CACNB4, ACTR1A, FER, ATG10, MICU1, HOMER2, GDA, RBM20, RPS16, SHLD1, IGF1R, TASP1, RORA,
CALR, MAML2, MEGF9, BMPR2, ROCK2, GLI2, GPX2, ERC2, AKAP9, PLD5, SLC39A6, DNAJC1, PARD6B, PIKFYVE, CACNG7, CD81, IKBIP, RANBP17, CLDN2, MGAT5, REEP5, TNS4, UBE2H, RDH11, BNIP3L,
SASH1, STK33, CKAP4, RTN4, GRN, WDR54, SAMD4A, AHNAK2, TMEM164, RAB3B, CLU, PHB2, ARID5B, SUZ12, COX6C, ARF3, DLGAP1, ZNRF1, TANC2, ITGA6, HIVEP3, APBB2, SDC1, TFPI2, PCM1,
DPYD, FGFR1, SFTPA2, ANTXR1, PTK2, TMBIM6, MPG, SLC2A3, SPATS2, ASAP1, KRT8, TSPAN14, IQGAP2, DUSP16, ADGRV1, LAMP2, SIAE, UEVLD, RABGAP1L, ANAPC16, COL5A2, ADAM15, RPS6KC1, SCD5, CLCN3,
ATP1B1, TGFB1, ARHGAP18, INPP4B, SLC23A1, ATP11C, TOP6BL, RAB29, ARL4C, CHD4, SLC19A3, PPFIBP1, RNF24, GALNT6, PKM, MORC4, GPC6, WWC1, TAGLN2, CLSTN1, ADGRG6, UBB, PCYOX1, DSPP, ARL3,
VEZT, GALNT10, MUSK, CHST11, RPL27, PGRMC2, COX5B, BMERB1, DNMBP, BICC1, UBA6, DOCK5, KIDINS220, UBE2D3, FOXN2, HIBADH, PPP3CA, OGA, PRICKLE2, ARMH1, FMN2, METTL15, PROCR, EXOC6B, DSG2,
RAB31, FOXP1, SMYD3, KTN1, NPAS2, RPS5, ZDHHC13, RDX, AHNAK, CLPTM1, HSPA5, PON2, TRAM1, SMG7, MAGI2, MLEC, PCSK5, GSTP1, CD151, PPIB, UBASH3B, SAMD12, ZMYND8, ITM2B, PDIA5,
MSN, NAA35, PDIA6, MED12L, PITPNC1, ANKIB1, CCAR1, RPN2, DOCK4, ARPC2, PRKCE, SEL1L, ITGB1, PBX1, ADAM23, SSR2, MEGF8, JAZF1, MMAB, RPS20, FNDC3B, BPNT2, KRT18, EXOC4, NUCB2,
PRKDC, P4HB, SDCCAG8, TMED10, ECE1, IGF2BP2, SMIM29, FNBP1L, LTBP1, PRKCSH, ANXA4, DENND6A, NPTN, RALGAPA2, RPLP1, SEMA6B, PDIA4, CADM1, GGH, SNAP25, ITGA2, FLNA, NUCB1, MACROD2, CAMK1D,
RPS4X, CTSD, SLC25A2, EIF4G1, ITGB5, RIMS2, LRP10, CADM2, SCN8A, SRGAP1, RNF111, COX6B1, CPEB4, F5, MNAT1, MYCBP2, LPP, TMTC3, CENPB, RPS29, RALGPS2, POTEF, ATP2B1, SLC1A5, GFPT1,
ZNF367, CXXC1, BCAP31, RERE, GRIN2D, PLCB4, ITPR2, ASIC1, CDC50A, RBMS1, THSD7A, FAF1, NRCAM, ACTN1, TGFBI, PRKD2, MTUS1, PYGL, SEZ6L2, UBE2E2, NHS, MEIS2, ITGB4, MYADM, LRBA,
EIF4G3, CYRIB, UGGT2, CPEB3, PARD3, VMP1, COL4A6, VDAC2, NFE2L1, SENP7, SYT1, RPL13A, PSD3, FBXL2, NREP, ARHGEF3, CLTC, MBOAT7, ENOX1, LMAN2L, RPL37, S100A6, NCEH1, SYTL2, AKAP12,
SCN9A, COL4A5, CTSB, RPL31, SIL1, H3-3B, FCGBP, CST3, PLOD2, DKK1, AKR1B1, FHIT, NOTCH3, RTN3, WWTR1, LIMCH1, SPINT2, SLC8A1, LAMB1, MAGI3, FZR1, PRSS23, RPS3, RPS7, SCD,
RBM26, SLC12A2, PHLDB2, ITGA1, PLEKHH2, ARHGEF12, EHD2, CCDC80, PDE4B, UGGT1, ZNRF3, ZNF2, CSNK2A2, BABAM2, BCAS4, HS2ST1, SEMA3A, SPICE1, LAPTM4B, CEACAM6, PPARG, KDELR1, TBL1XR1, PDLIM5, ANK3,
CD44, ATP5F1E, MYO1E, PTMS, RPS8, TPI1, ACADVL, FRMD5, WDPCP, SH3PXD2B, CYB5B, RAB8B, AAK1, DNM3, IMMP2L, TENM3, EHBP1, SYNGR2, RNFT2, PRKAA2, STK32B, PTEN, CCND1, ZNF217, ATP2C1,
CUX1, COASY, POLR2L, EVA1C, STRBP, UTRN, KIF3C, TRIM2, PDZD8, SMIM8, OS9, POLA1, ATP6V0A1, RPL38, METAP2, AREL1, RFX3, RAD51B, MED13L, C1D, NBEAL1, BSG, CAP1, ERGIC1, LPCAT2,
LXN, ARHGAP9, ATP2B4, PON3, EPAS1, CAVIN1, TRAPPC9, NRP2, FBN2, PLIN3, MACF1, CMTM8, SLC7A2, H1-10, SLIT3, CLYBL, NR6A1, TPR, GABRB3, MAP1B, COPB1, CANX, ITGA5, VCL, TSPAN5

Down-regulated or lower (500):
AATF, ABCC1, ABCC2, ABCC3, ABCC4, ACSL3, ACTR2, ADAR, ADCY8, ADCY9, ADNP, AFF1, AFG2A, AGR2, AHI1, AKAP13, AKR1B10, AKR1C1, AKR1C2, AKR1C3, AKT3, ALCAM, ALDH1A1, ALDH3A1, ALDH3A2,
ALDH3B1, ALMS1, ANAPC5, ANKRD44, ANP32A, ANXA2, APP, ARB2A, ARFGEF2, ARHGAP11B, ARHGAP21, ARHGAP26, ARHGEF28, ARID1A, ARID1B, ARIH1, ASH1L, ASPH, ATE1, ATM, ATRN, ATXN3, AVEN, BAZ1B, BCAS1,
BCAS3, BICDL1, BIRC6, BMPR1B, BRAF, BRCA1, BRD4, BTBD7, CA12, CACNA1D, CACNA2D1, CAMK2D, CAPZB, CCDC92, CCT5, CDC42SE2, CDK12, CDR2, CEACAM1, CELF1, CENPF, CENPP, CEP350, CFLAR, CHD8,
CHD9, CLINT1, CLIP1, CLMN, CNTN1, CNTNAP3, CNTNAP3B, COMMD1, COMMD10, CP, CPLANE1, CPLX2, CPSF6, CREBBP, CRK, CRLF3, CRTAP, CSGALNACT1, CTBP2, CTSL, CUEDC1, CUL3, CUL4A, CUL5, CYP20A1,
CYP4F3, DAPK1, DCAF1, DDX56, DENND11, DGKD, DHDDS, DHRS3, DIS3L, DNAJC5, DNMT3A, DOCK1, DYRK1A, EAPP, ECT2, EEF1D, EFNA5, EGLN1, EIF2S1, EIF2S2, EIF3A, ELF2, ELMO1, EML4, ENO1,
ENOSF1, EPB41L1, ERBIN, ERRFI1, ESYT2, EXT1, EZR, FAF2, FAM222B, FANCI, FBXL17, FBXL20, FBXO17, FBXO42, FGA, FGB, FNBP4, FNDC3A, FRMD4A, FTH1, FTL, FTO, FYCO1, GALNT15, GAPDH,
GBE1, GCLC, GCLM, GCNT2, GDI2, GEN1, GIGYF2, GIT2, GLIS3, GLYR1, GNAQ, GNE, GNPDA1, GOLGA4, GOLGB1, GPAT3, GPR135, GPR39, GPRIN3, GSR, GTF2I, GTF3C2, GTSE1, GULP1, HDGF,
HEATR5B, HECTD1, HIF1A, HIPK2, HNF1A, HNRNPF, HNRNPL, HNRNPM, HNRNPU, HNRNPUL1, HP1BP3, HSP90AA1, HSPA9, IBTK, IDE, IGF2BP3, IGSF11, INO80, IPO7, IPO9, IRS2, ITFG1, ITGB1BP1, JMJD1C, KANSL1,
KCTD20, KEAP1, KHSRP, KIF11, KIF13B, KIF18B, KIFC3, KLF5, KLHDC4, KMT2E, KMT5B, KPNB1, KRT81, KYNU, LARP4, LARP4B, LGR4, LLGL2, LMNA, LMNB1, LONP2, LPGAT1, LRP6, LRP8, LRPPRC,
LRRFIP2, LRRK1, LRRK2, LSM14A, LUC7L, LUC7L3, MAML3, MAN2C1, MAP3K2, MAP3K20, MAST2, MCM4, MCU, MDM2, MECP2, MED13, METTL16, MGST1, MKI67, MLLT10, MLPH, MORF4L1, MORF4L2, MPHOSPH10, MPHOSPH9,
MPP3, MPRIP, MSI2, MTHFD1L, MUC5AC, MYO10, MYO18A, MYO19, MYO5A, MYOF, MZT2A, NAA25, NAMPT, NCAPG2, NCOA2, NEDD4, NF1, NFATC2IP, NFE2L2, NFX1, NIPBL, NLN, NOL11, NOP58, NPLOC4,
NQO1, NR1D2, NR3C1, NRG1, NSD1, NSMCE2, NSRP1, NUCKS1, NUP160, NUP98, OSGIN2, PACS1, PAK4, PAN3, PAPPA, PARP4, PCBP2, PCDH9, PCDHB16, PDE10A, PDE4D, PDE8A, PER2, PHACTR4, PHC3,
PHGDH, PHIP, PIBF1, PIR, PKP4, PLCB1, PLPP1, PMM2, PNN, POC1B, POFUT3, POGZ, POLR1A, POLR2A, POM121C, PPFIA1, PPP4R3A, PPP6R2, PRC1, PRKAR1B, PRPF8, PRRC2B, PSEN1, PSMD5, PSME3IP1,
PSME4, PTBP1, PTGR1, PTP4A2, PTPRA, PTPRK, PTPRM, PUM1, PUM2, PUS7, QRICH1, RAB10, RAB1A, RAB2A, RAP1B, RAPH1, RBBP8, RBFOX3, RBM14-RBM4, RBM39, RBM47, RBM6, RBPMS, RC3H2, RCN1,
REV3L, RHPN2, RILPL1, RIN2, RIOK3, RNASE12, RNF145, RNF19A, RNF216, ROCK1, RPL30, RPL7L1, RPS11, RPS19, RPTOR, RRM1, RSL24D1, SAE1, SCAF8, SCFD2, SEC11A, SEC14L1, SEC31A, SENP5, SEPTIN6,
SEPTIN7, SEPTIN9, SERPINA2, SETBP1, SFPQ, SFXN5, SH2D4A, SH3RF1, SHANK2, SIK3, SIN3A, SIPA1L3, SLA2, SLC20A2, SLC25A21, SLC39A11, SLC3A2, SLC45A4, SLC7A11, SLC7A5, SMAD3, SMARCC1, SMC6, SMG6, SNX8,
SP3, SPAG1, SPAG9, SPATS2L, SPG11, SPIDR, SQSTM1, SRC, SREBF2, SRFBP1, SRSF4, SSH2, ST3GAL3, ST6GAL2, STK24, STRN, SUCLG2, TACC2, TAF1, TALDO1, TAOK1, TAOK3, TASOR2, TBC1D8, TBK1,
TBL1X, TCF25, TCOF1, TET3, TFPI, THADA, THRB, TKT, TLK1, TLN1, TM4SF1, TM4SF20, TM9SF3, TMEM120B, TMEM51, TMOD3, TMPO, TNPO1, TNPO2, TOP1, TOP2A, TOPBP1, TP53, TPT1, TPX2,
TRA2A, TRAF3, TRIM28, TRIO, TRIP12, TRPM7, TTC28, TUBA1B, TUBB4B, TUBGCP5, TXLNG, TXNRD1, UBE3C, UBE4B, UBN1, UBTF, UGDH, UNC13B, UNK, USP4, USP47, USPL1, UTP20, VPS35L, VPS51,
VTI1A, WAC, WDR43, WNK1, WSB1, WWOX, XBP1, XPO1, XPO7, YAP1, YME1L1, YWHAE, YWHAG, YWHAQ, ZBTB20, ZBTB4, ZCCHC7, ZFR, ZFYVE16, ZNF251, ZNF609, ZNF644, ZRANB3, ZSWIM6, ZZEF1
